# AA-57-CF49_0.1uM

Organism: Homo sapiens
Source: Harmonizome dataset NIBR DRUG-seq U2OS MoA Box Gene Expression Profiles
Set type: drug perturbation
Association: gene-drug perturbation associations by differential expression of gene following drug perturbation
Measurement: gene expression by RNA-seq

Dose=0.1uM, Menadione, Oxidative stress inducer;Vitamin K3;Cell Division Cycle CDC25 Phosphatase Inhibitors targeting GGCX, VKORC1, VKORC1L1 (Novartis, 4055)

Increased expression (18):
- CSNK1E (casein kinase 1 epsilon)
- APRT (adenine phosphoribosyltransferase)
- TAGLN (transgelin)
- KRT81 (keratin 81)
- ATOX1 (antioxidant 1 copper chaperone)
- BLVRB (biliverdin reductase B)
- RPS15 (ribosomal protein S15)
- FAU (FAU ubiquitin like and ribosomal protein S30 fusion)
- RPS7 (ribosomal protein S7)
- RPS5 (ribosomal protein S5)
- NDUFB10 (NADH:ubiquinone oxidoreductase subunit B10)
- ATP6V0B (ATPase H+ transporting V0 subunit b)
- AURKB (aurora kinase B)
- RPL37A (ribosomal protein L37a)
- HSPB1 (heat shock protein family B (small) member 1)
- KRT18 (keratin 18)
- NDUFA11 (NADH:ubiquinone oxidoreductase subunit A11)
- UQCC3 (ubiquinol-cytochrome c reductase complex assembly factor 3)

Decreased expression (9):
ACTG1, YBX1, DBI, CTSB, DHRS2, CYB5A, ID1, BROX, TPT1

Link: https://pubchem.ncbi.nlm.nih.gov/compound/4055
